Organism: Homo sapiens
Source: Harmonizome dataset Carcinogenome Chemical Perturbation Carcinogenicity Signatures
Set type: small molecule perturbation
Association: gene-small molecule perturbation associations by differential expression of gene following small molecule perturbation
Measurement: gene expression by L1000 assay

Increased expression (91):
- PTGS2 (prostaglandin-endoperoxide synthase 2)
- FUT1 (fucosyltransferase 1 (H blood group))
- IFNAR1 (interferon alpha and beta receptor subunit 1)
- MYLK (myosin light chain kinase)
- FAM20B (FAM20B glycosaminoglycan xylosylkinase)
- NCAPD2 (non-SMC condensin I complex subunit D2)
- RTN2 (reticulon 2)
- STK10 (serine/threonine kinase 10)
- SSBP2 (single stranded DNA binding protein 2)
- LYN (LYN proto-oncogene, Src family tyrosine kinase)
- DNMT3A (DNA methyltransferase 3 alpha)
- RASIP1 (Ras interacting protein 1)
- SPRED2 (sprouty related EVH1 domain containing 2)
- PPOX (protoporphyrinogen oxidase)
- ANGPT2 (angiopoietin 2)
- FOLR3 (folate receptor gamma)
- DOC2B (double C2 domain beta)
- CDKN1B (cyclin dependent kinase inhibitor 1B)
- HMGA1 (high mobility group AT-hook 1)
- PRSS23 (serine protease 23)
- VEGFB (vascular endothelial growth factor B)
- ZNF43 (zinc finger protein 43)
- RAB21 (RAB21, member RAS oncogene family)
- EPHB2 (EPH receptor B2)
- ALX4 (ALX homeobox 4)
- H2BC3 (H2B clustered histone 3)
- ZNF345 (zinc finger protein 345)
- FSD1 (fibronectin type III and SPRY domain containing 1)
- VAC14 (VAC14 component of PIKFYVE complex)
- HBB (hemoglobin subunit beta)
- ANGPTL8 (angiopoietin like 8)
- CIAO3 (cytosolic iron-sulfur assembly component 3)
- STON1 (stonin 1)
- TP73 (tumor protein p73)
- CRELD2 (CRELD disulfide isomerase 2)
- TMEM143 (transmembrane protein 143)
- NTF3 (neurotrophin 3)
- DEFA5 (defensin alpha 5)
- GATA1 (GATA binding protein 1)
- FCGBP (Fc gamma binding protein)
- THOC6 (THO complex subunit 6)
- FGFR4 (fibroblast growth factor receptor 4)
- FANCG (FA complementation group G)
- MYCL (MYCL proto-oncogene, bHLH transcription factor)
- BRME1 (break repair meiotic recombinase recruitment factor 1)
- NFKBIE (NFKB inhibitor epsilon)
- PLEKHJ1 (pleckstrin homology domain containing J1)
- NPDC1 (neural proliferation, differentiation and control 1)
- PDGFD (platelet derived growth factor D)
- TRAPPC6A (trafficking protein particle complex subunit 6A)
- FRMPD1 (FERM and PDZ domain containing 1)
- SNN (stannin)
- H2BC17 (H2B clustered histone 17)
- RAI14 (retinoic acid induced 14)
- TERT (telomerase reverse transcriptase)
- H1-4 (H1.4 linker histone, cluster member)
- MMP15 (matrix metallopeptidase 15)
- MAP3K11 (mitogen-activated protein kinase kinase kinase 11)
- PRR14L (proline rich 14 like)
- PIK3CA (phosphatidylinositol-4,5-bisphosphate 3-kinase catalytic subunit alpha)
- H2BC14 (H2B clustered histone 14)
- GFI1B (growth factor independent 1B transcriptional repressor)
- PPP6R2 (protein phosphatase 6 regulatory subunit 2)
- TRABD (TraB domain containing)
- ZNF253 (zinc finger protein 253)
- KIF13A (kinesin family member 13A)
- PCDH12 (protocadherin 12)
- CREB3L4 (cAMP responsive element binding protein 3 like 4)
- NOTCH4 (notch receptor 4)
- NOL3 (nucleolar protein 3)
- REG1B (regenerating family member 1 beta)
- KCNC4 (potassium voltage-gated channel subfamily C member 4)
- SUPV3L1 (Suv3 like RNA helicase)
- CXCR4 (C-X-C motif chemokine receptor 4)
- P2RY4 (pyrimidinergic receptor P2Y4)
- ARL4C (ARF like GTPase 4C)
- ADAM11 (ADAM metallopeptidase domain 11)
- H1-3 (H1.3 linker histone, cluster member)
- TESK1 (testis associated actin remodelling kinase 1)
- H1-5 (H1.5 linker histone, cluster member)
- SCN2A (sodium voltage-gated channel alpha subunit 2)
- EPHB1 (EPH receptor B1)
- ZNF835 (zinc finger protein 835)
- IGFBP3 (insulin like growth factor binding protein 3)
- ARHGDIA (Rho GDP dissociation inhibitor alpha)
- PALMD (palmdelphin)
- STARD5 (StAR related lipid transfer domain containing 5)
- IL12RB1 (interleukin 12 receptor subunit beta 1)
- DUSP21 (dual specificity phosphatase 21)
- LRIG2 (leucine rich repeats and immunoglobulin like domains 2)
- RHBDL1 (rhomboid like 1)

Decreased expression (41):
TM9SF3, HSPA8, CHIC2, BAG3, CNDP2, CCNB2, CAB39, CCNB1, GTPBP8, TUBB6, ANXA2, MRPS2, SACS, SLC35B1, TRIP12, GOLGA7, HSPA1A, WASHC4, MCOLN1, CD81, NPC2, SARAF, CBR3, ALDH9A1, SNX6,
INPP1, PSMG1, IP6K2, S100A11, CLPX, UQCR10, PCDHB16, TSG101, BLVRA, DECR1, MLYCD, THYN1, NCOA4, CLTC, MSMO1, MAGED1

Gene list: CRCGN017_MCF10A.WT.HP_24H:D03
omeprazole 11.11 um perturbation at 24 h in MCF10A.WT.HP (Carcinogenome)
